Organism: Homo sapiens
Source: Enrichr library Disease Perturbations from GEO
Set type: genes differentially expressed in disease samples or models against controls
Resource: http://www.ncbi.nlm.nih.gov/geo/

Up-regulated or higher (275):
JUN, NEAT1, HLA-A, SGSH, CACNA1D, RPS17, RPL29, KLK11, CENPN, ERGIC1, RPL22L1, NUCB2, SIRAL2, IER2, SERF2, QARS, TNFSF10, GUSB, LOC100996425, NPM1, POLR2H, NUP107, SDHAP2, ZNF266, ZNF615,
AGR2, ESRP2, RNF43, PPIB, TARP, ACTG1, RPS25, CUX2, CRISP3, GALNT7, MT-CO1, SNORD104, SLC12A2, RPL13A, GRAMD2A, RPL6, SCARNA15, DPY19L3, TARBP1, EIF2B4, TRIT1, ELAPOR1, APEX1, ANKRD10, WASH3P,
RPL14, FKSG49, PABPC3, CDK5RAP3, RPS6KC1, PDIA4, RPS18, RPL12, PIGR, SLC25A25-AS1, RAB11A, RPS19, RASEF, PILRB, PRAC1, GRHL2, RPL27, ZNF432, PTRH2, RPS8, NOP56, CPNE4, MT-ND4, SNHG29, ECHS1,
PPP3CA-DT, SSR2, SERINC5, F5, GOLM1, ORM2, NSUN5P1, RACK1, NPIPB5, ACSL5, RPL13, ORM1, TCEA3, EIF4A1, FAM21D, SAT1, REPS2, STK36, NPY, EPB41L4A-AS1, FAR2P2, TAF1D, TSPAN1, PARP12, OGT,
RPS3, RPL9, BACE2, RPSA, SPON2, COXFA4L3, FNIP2, HPN, RPL41, GGT1, FOLH1, RPS2, MARCKSL1, RPL34, NONO, TMSB10, RBM6, ABCC4, RPS7, TRPM4, NUPR1, F3, SERPINA3, COLCA1, GDF15,
PLEKHH1, AIMP2, EEF1G, RPS24, RCC2, HLA-B, ST8SIA6-AS1, TSPAN13, RPS6, EIF3D, TMSB15A, CPSF7, EEF2, RPL17, WASHC2C, EEF1B2, RPS13, MYO6, AMACR, EME2, PLA2G7, CD24, FGF13, OR51E2, FABP5,
CRACR2B, IRF9, DENND4B, LOC727751, TBC1D3H, ERG, GNL2, MACIR, RPL10A, ENTREP1, EPCAM, COL2A1, THBS4, EMB, RPS29, EEF1A1P9, RRP7BP, WASH2P, ANKZF1, RPS21, RPS26, CCT3, LOC100508426, RPL4, PLPP1,
KCNN4, OPHN1, RPS4Y1, RPL37A, APOD, MLPH, TRPM8, RPS16, RPLP0, CDO1, HEBP2, KRT18, UCK2, RPLP0P6, SOX9, ENTPD6, SEC61G, C4A, RGL2, LDHA, GHR, AMD1, SLC25A6, RPL13AP6, RPF2,
SNHG1, TRGC2, NME1-NME2, HLA-DMB, METTL3, RPL32, RPL11, DCAF6, LCLAT1, TXNIP, SERHL, PPP1R1B, BZW2, CREB3L4, SNHG19, SLC38A11, ANO7, HSD17B4, UAP1, RGS10, TMEM178A, ARFIP2, RPL38, SIM2, SRSF6,
RPL39, PROS1, FMOD, GAS5, IMPDH2, WDR43, BABAM2-AS1, CHKB-CPT1B, IGHG2, QPCT, HNRNPA1, RPL7A, SEC11C, RHPN2, DANCR, HLA-C, PPP3CA, POLB, RPL36A, RPS28, GARS1, ZFAS1, LOC100510649, HSD17B11, SPOCK1,
DNAH5, IARS1, PSMB5, COL9A2, ZNF692, SMIM31, KLK2, SRSF5, GNL3, RPL35, AUP1, TCIM, MTARC1, PDLIM5, SFXN2, ZNF528, RPL28, TMEM125, CLDN8, RPL36, PKD1P1, WDR6, NET1, STEAP4, ODC1

Down-regulated or lower (325):
STOM, NIPAL3, YWHAB, NME7, NXN, PSAP, RNASEK, S100A10, ANXA2, ASH2L, BLOC1S1, CSRP1, HSP90AA1, COPZ2, ERP29, ERRFI1, FLNC, ARL6IP5, S100A16, P3H2, FOSB, ECRG4, HMGCS1, KRT14, GABRP,
ACTA2, CLIC1, ADIRF, ANXA6, AQP3, RLN1, SLC14A1, RARRES2, SSR4, PTGDS, LUZP6, ZG16B, A2M, PGM5, CCN1, ACTA2-AS1, SLC35F2, GPD1L, RBPMS2, NDN, ITGA5, COX6B1, TAGLN, NDUFS5, ACAT2,
TSC22D3, PROM1, SELENOF, SYNPO2, ZNF185, RGS2, ARPC2, UBA52, ZBTB20, IDI1, TMEFF2, MIR23AHG, TOMM7, EPDR1, GADD45A, PTP4A2, DENND2B, GJA1, TGFB3, FAU, NCOA4, EFS, WFDC1, CD99, KRT23,
TMSB4X, APOLD1, ADI1, KRT5, LOC100505584, NFE2L1, MT1M, CLSTN1, LITAF, TIMP2, RCAN3, TIMP1, MT1H, CHP1, NR4A3, PCP4, DCXR, TSPAN8, MATN2, TIMP3, MGST3, OLFM4, NFIL3, ALDOA, STEAP2,
CD9, RAP1B, IER3, ACP3, CAPNS1, TPM2, ZNF532, PODXL, VGLL3, DCN, ILK, DUXAP10, PIP4K2C, MYL9, RDH11, PEBP4, FTO, MRPS23, WBP1L, CTSB, PGAM1, AEBP1, COX6C, REEP5, PALLD,
GAPDH, SDC4, NIBAN1, GABARAPL1, NEXN, MT1E, PAK1IP1, CCL2, SPARC, ITM2B, RND3, TP53INP2, DSTN, FOXQ1, INMT, ANTXR2, C3, LXN, ARLN, RBP7, HSPB6, GUCD1, NGRN, HSPB1, PTN,
CYAT1, TUBB6, ARMCX1, FERMT2, ANXA1, HMGN1, COX8A, NEFH, ATP5F1E, SELENOW, MYH11, RAB27A, LINC00844, MSMO1, MEIS2, TMEM45A, CAV1, LOC100506828, KCTD10, TMBIM1, ACTG2, HTRA1, MIR22HG, POTEM, DKK3,
TUBA1C, MAP1B, MT1X, SELE, CHRDL1, IQGAP1, PSMB4, FAM3B, IRF2BPL, MSMB, UBB, EPHX2, MAGT1, SLC18A2, SYNM, FOXO3, CD177, SDC1, TUBA1A, CLU, DBI, SORD, INSIG1, ARG2, DPYSL2,
H1-2, C7, MT1G, SIDT2, SCUBE2, RAB13, B4GALT1, HIGD1A, DNAJB6, NPC2, EPAS1, LOC389831, CEBPB, KRT19, MYL6, CBX6, NCAPD3, MPPED2, CNN3, PTGS2, FTH1, CALD1, BASP1, FXYD6, TPM1,
TGFB1I1, CD63, MT1HL1, CDC42EP3, CD81, ACTB, S100A4, DUSP5, EHD2, SLC45A3, LGALS3, MYADM, VAMP8, PPM1K, C11orf96, IGK, CPLX3, MMGT1, PDLIM1, AZGP1, DHRS7, TMEM14C, NFIA, MT2A, CES1,
LDHB, ATP1B1, KRT17, SORBS1, TMEM79, JCHAIN, PARK7, GCNT2, PFDN5, DUXAP9, H2AC6, NBL1, ALDH2, CRYAB, LTF, SPARCL1, MYLK, PLA2G2A, PNMA1, ZDHHC7, FSTL1, PER2, ATP5MC3, GADD45B, GNAZ,
TUBA1B, S100A2, MALL, APCDD1, SHISA5, EBP, SELENBP1, CRISPLD2, COL4A1, UBC, FKBP9, MME, RASSF3, PIP5K1C, WFS1, VCL, PARM1, CKB, RTN4, ALOX15B, LGALS1, R3HDM2, CSTA, CALM1, RFPL2,
FHL1, CNN2, PAGE4, SFN, ZBTB4, CORO1C, MT1F, FOXF1, KRT13, CSRP2, SRD5A2, SLC39A10, FLNA, CARMN, MAPRE1, LOC100505497, CCN2, KRT15, CD59, LOC100133660, ITM2C, COXFA4, MXRA7, PGRMC1, SCD

Gene list: prostate cancer DOID-10283 human GSE55945 sample 834
Study: GSE55945
